EGFR knockdown 96h PC3
Homo sapiens, Enrichr library L1000 Kinase and GPCR Perturbations

Set type: genes differentially expressed after knockdown, knockout, mutation or overexpression of the named gene
Resource: https://clue.io/

Up-regulated or higher (300):
ABCC9, ACAD10, ACHE, ADARB2, ADIPOR2, AGAP2, AGRP, AKAP4, ALAS1, ANKMY1, ANKRD36BP2, AP4E1, APC2, ARHGEF12, ATF7IP, ATP10B, ATP2B3, ATXN2L, AVP, BAZ2A, BICDL1, BICRA, BMP3, C2orf42, C5,
CACNA2D1, CADM3, CADPS, CAPN11, CBLB, CCDC106, CCDC186, CCDC87, CCT8L2, CDADC1, CDKL3, CEP250, CHERP, CLCN7, CLDN14, CRYGB, CSNK1D, CSNK1G1, CTAGE1, CTSD, CXCR4, DCAF13, DCUN1D2, DGKE, DLGAP1,
DLX6, DMRT1, DNAJC4, DOCK9, DRD2, DRICH1, EGR1, EIF1, EIF3F, ELL, ELSPBP1, ERICH1, ESR2, EXO5, EXTL1, F2RL3, FAM120C, FAM182B, FAM66D, FAM86C1P, FAM90A1, FBXO46, FCGR1A, FER1L4, FLJ11292,
FLJ20712, FOXL1, FOXN2, FRMD8, FSCN2, FUT9, GABARAPL3, GADD45A, GID4, GIPR, GJA9, GMEB2, GNRH1, GNS, GOLGA2P5, GON4L, GPATCH4, GPR135, GPR25, GPR32, GPR45, GPX5, GRIA4, GRIK1, GRIK2,
GUCA1B, H2AC18, H3-4, HCN2, HCN4, HDAC6, HECW1, HERC2P3, HES1, HNF4A, HNRNPUL2, HRH4, HUWE1, IDUA, IFNA2, IKZF2, IL21, ILF3, INO80D, IQCK, KAT8, KCNA4, KCNIP1, KCNJ13, KCNK15,
KCTD2, KIAA0087, KIF24, KIF25-AS1, KLF17P1, KLHL1, KLHL25, KLHL36, KMT2A, KNL1, KRT84, LATS1, LHCGR, LOC100130331, LOC100134713, LOC100287483, LOC100506162, LOC157562, LOC257152, LOC646934, LRFN3, LRRN2, LRTM1, LYRM9, LZTS1,
MAGEA8, MAGEB3, MAGEB4, MAGIX, MAML3, MAP2K5, MAST2, MAU2, MC3R, MDM2, MGAT3, MLLT10, MNX1, MORC2, MROH9, MRTFA, MTHFD2L, MYEF2, MYF5, MYH14, MYO7A, MYO7B, N4BP2L2-IT2, NAA60, NBR2,
NCOA3, NDOR1, NDST1, NEU2, NKAIN1, NKX2-5, NOP14-AS1, NPC1, NR2F6, NRG2, NT5C2, OR7A17, OR7E24, OXLD1, PAX3, PCCA, PCDH11X, PCDHGA11, PCNX2, PCYT2, PDC, PGP, PHEX, PI4KB, PIK3R2,
PIN1P1, PIP4K2B, PIWIL1, PKDREJ, PLA2R1, PLCH1, POLR2A, PPARA, PPP4R4, PRDM9, PREX2, PRR14L, PRX, RAB9BP1, RALGPS1, RAP1GAP, RASGRP2, RBMXL2, RFX1, RNF122, RNF208, RNF32, ROM1, RPL3, RPL7,
RPS20, RSL1D1, RUNX1, SAFB2, SCARB1, SELE, SEMA3D, SERGEF, SGCD, SIRT3, SIX5, SLC22A6, SLC25A30, SLC2A4, SLC38A12, SLC5A2, SNRNP200, SOCS3, SOCS7, SOX1, SP2, SPATA1, SPHK2, SPIDR, SQSTM1,
STX6, SYF2, TAF1, TAF4, TAF7L, TANK, TECTA, TEX13A, TEX28, TEX41, TGFB2, TGM5, TK2, TLL2, TLX1, TMEM94, TMUB2, TNKS, TP53I11, TPT1, TRAF3IP2, TRIM62, TRMT44, TRPC4, TRPM3,
TSGA10, TSSK1B, TTC21B, TULP1, UBE2O, UGGT2, UNC119, UNKL, USP22, WASL, WFDC8, WIZ, WSCD2, ZBTB40, ZCCHC14, ZFP2, ZFTRAF1, ZNF221, ZNF234, ZNF287, ZNF355P, ZNF362, ZNF442, ZNF444, ZNF76

Down-regulated or lower (300):
SLC25A22 MRPS16 TMCO1 AZGP1P1 KLRD1 PDLIM7 RPL10 DHFR GNAS SDHD IGHG1 CDC25C OR1F2P FIRRM TP53BP1 MRPS14 TMEM51 KIR2DL5A RO60 PTTG3P CA5A PMF1 ABCD2 RAB3GAP2 RINT1
LFNG PPP4R2 ATP6V1D RPS24 METTL5 KIR2DL1 TUB SSTR1 MED20 PACC1 KYAT3 CCDC82 PPP2R5A CYP2C19 GLP2R PPP3CB RPLP0 BUB1 EXO1 CYP2F1 ARMC8 CENPM OCRL IDH3B ANP32CP
NAGA TADA2A CNTLN LY6G6D IL12RB2 ZKSCAN3 SLC6A13 ADAM2 NSL1 LIMK1 CENPQ DGCR11 KLHL29 NET1 DNAJC22 PDE11A FAM162A RPS15A SLC25A12 PDZD7 EGFR GPR35 DLEU2 EFCC1 C6orf15
CYCS PAQR4 TMF1 FASTKD4 SLC39A2 PFKFB4 SYPL1 LRRC40 TAPBP MYH13 UBE3A CWF19L1 RNF2 TAF6L TNFSF14 SRSF7 UCHL5 GP5 NCAPH C8A CDK2 SEPTIN8 DHX57 TSC22D2 GOT2
AVPR2 LANCL2 ABHD6 ITGB5 PLAC4 SLC6A12 SEMG2 HERC3 HTR1E KDM8 LLPH SGCB COPS7B LYPLA2 GINS2 CCDC134 RFC1 EXOG USP33 CD8B DMTF1 NOL10 OTULINL BIRC5 NFYA
NABP1 DLGAP2 PLA2G12A VPS45 ZNF613 CST8 RPS3A FEV WNT10B ARR3 DNAJB5 KIR2DS5 TCP11L1 BOK TARDBP CAMKK2 DEGS1 CHRNE RTN4 DNM1L CDC45 HUS1 RAN AKAP5 SUV39H2
PRDM5 KIF15 PKMYT1 VCL SLC37A1 GMNN ONECUT2 UMPS ITSN1 SLC11A2 BBS7 LINC01587 ULK4 ABI3BP UBA3 SLC49A3 VIPR2 NKX6-1 UFC1 ARRB1 PRKACG UBQLN2 TAF2 BORCS8 TRIM21
FCN2 BARX2 PLK4 PARD6B SNTB2 GAD2 BCAS2 CSE1L FASTKD2 FRS3 BAP1 SARS2 NUP54 GLP1R HMG20B CHAF1A BNIP3 TIMM17A HAT1 NUP160 NUMB MAGOH2P ZNF576 DOCK5 TTPA
NOS1 MCM3 SLC66A3 PHAF1 FARS2 KRT37 FHL2 TRAIP NUP85 PRMT8 SH2D3C FASLG GINS3 GP2 TEX13B KLHL20 SCAND2P ZMAT4 ANAPC5 P4HA2 OR10C1 MYO19 ERCC6L SCTR TUBGCP5
NCBP1 EED QPCTL KRT38 LINC01711 CDH8 SGCA CCNA2 RPS6KC1 TNK1 AMELY FANCA SEC14L3 ATP5PB HAP1 NDUFA5 IRS4 TEDAR SHBG HMGB3P1 IHH HABP4 CENPN RAD51 BLZF1
DLG2 PPP2R5D MADCAM1 PPFIA4 AMBN PIK3R4 BCAP29 TBX10 OR5I1 BTBD7 GRM2 GCM1 TMEM238L TRPC7 RDH8 H2AZ1 GJB3 ASIC2 GGTLC2 MAD2L1BP UBE2C UQCRQ TNFSF11 CCDC88C ATP6V0A2
GJD2 SCN5A COQ3 ADAM20 DRD4 KLHL28 PRIM2 SKA1 MRPL22 KEL NCAPH2 PIK3CB CACNB2 EEF1A2 BMP8B AGK TNFRSF9 TAS2R13 PSMB10 ANAPC13 OPRL1 KIR2DS2 UNC93A TTLL5 NAA80
